Gene list: GSE65617_2_v_4_aire_mouse
Species: Mus musculus (genes given as human orthologs)
Database: Harmonizome dataset RummaGEO Gene Perturbation Signatures
Description: wt mtec hi wild type strain b6.129s2 airetm1.1doi/j thymus age 6 8 week old thymic epithelial cells vs ko mtec hi aire strain b6.129s2 airetm1.1doi/j thymus age 6 8 week old thymic epithelial cells (RummaGEO, )
Study: GSE65617
Link: https://rummageo.com/term-search?q=GSE65617
Set type: gene perturbation
Association: gene-gene perturbation associations by differential expression of genes across RNA-seq samples from NCBI GEO
Measurement: gene expression by RNA-seq

Increased expression (830):
CLASP2, FMNL2, SLC5A8, ARFGAP3, CTLA4, PROKR2, BLK, NKX6-2, PARD3B, FAM167A, LAPTM5, KSR1, SLC26A1, NSMCE3, RAB26, TMIE, GPR146, FNDC7, ARHGEF28, DYRK2, ZDHHC14, CD86, CLIC5, MARCHF5, EIF2B5,
CD74, HMX3, MKNK2, TSPAN13, IP6K3, ING1, MTMR12, VOPP1, RPS27A, PTPN1, FAR1, TBC1D8, GREM2, MED13L, GRAMD4, MAP3K14, BMP2K, SHISA9, EML4, IL4R, COL14A1, FOXS1, KIF13B, ACTN1, ERG,
DPP10, TSPYL5, GLCCI1, TEX14, LRRC8C, SMCR8, PTEN, TMEM156, ATRNL1, TIMM29, CYP26A1, HK3, NUMB, GDA, TBC1D23, KANSL3, ZBTB6, LRP2BP, RELB, CRIP3, MAP1B, CFAP58, PRPS1, CCNG2, FHIP1A,
RBPJ, LRCH1, IFI35, WDFY2, IL10RA, FCER1G, CD80, MTNR1B, MSI1, BICDL1, CES5A, MSN, DUSP4, TAGAP, NRG1, TAC4, C6orf89, SLC25A35, GRK1, NFE2L3, SOX21, SLIT3, LINGO1, IQSEC1, MRM2,
PHYHD1, PDZD2, ENOX1, DSG2, KLHL2, TRAF1, SEPTIN9, TOR1AIP2, NLRC4, CSPG5, PCED1A, TBC1D16, FBXL2, CSPG4, SCMH1, RAC2, PPP1R15B, CCDC88A, PTGER3, HOOK1, CRELD2, FABP12, SH3RF1, TSPAN33, RAPGEF5,
TIFA, INPP5D, DENND2A, PARD3, RNF125, ARHGAP1, TFCP2L1, SLC22A23, DIRAS2, GTF2IRD2, GDAP2, TNFSF9, PTCHD4, ENTREP2, EOMES, RAB8B, SLC25A12, TVP23B, SLITRK1, PLEKHA2, KANK1, SIK3, SEZ6L2, LIMS1, IPCEF1,
LAG3, KIT, YIPF4, METTL27, GRK5, PTK2B, TET2, IL12RB1, LRAT, JPH1, FERMT1, SCN9A, PABIR2, HGSNAT, PAMR1, ARHGAP18, FTL, PRNP, PGRMC2, TDP1, TMEM219, SNAPIN, CPNE2, USP15, NSMCE2,
IL13, DUSP16, RUBCNL, MKNK1, NRXN1, FARP2, RAD50, RFTN1, SNX11, VENTX, SNAP91, NEU2, CACNA1S, MAP3K1, PRKCA, MRPL13, RBPMS, ST14, ZBTB46, ANKRD33B, RNF14, ZNF652, CDH8, DUSP15, TUBA8,
PRAF2, ATP6V1C1, ACOT12, SRC, KCNK6, FREM2, UTS2B, RNF114, ZMYND15, SERINC3, PTPN9, CDH17, LRIT1, KCTD13, GPR87, CYSLTR2, CREBRF, DOCK10, TMED8, ZBTB4, ARID5A, POLDIP3, STXBP3, MOB3A, RALGAPA2,
TRAK2, HAL, ALKBH5, CACNG8, RYR3, HPS4, OGFRL1, TM7SF3, HEBP1, OCIAD1, CSN2, ENPP5, SEL1L3, DIAPH2, MREG, RNF19B, SEPHS2, ADPRM, RRAGC, TMCC3, MRPS7, FGF13, CYP19A1, GNS, SNX10,
BIRC2, TMEM171, LY75, IL36R, ADTRP, FAM107B, AKAP12, BSPRY, JADE1, CASTOR2, CTTNBP2NL, ZC3H6, BEND4, PLCB4, CHRNB2, S100A3, PTGS2, RFX5, RASEF, PTPRA, HERPUD1, ADGB, FAM114A2, KLF2, CHD6,
UNC93B1, OCLN, RTN3, POLG2, SLCO4C1, GADD45A, TRAF3IP2, TMEM123, RSF1, NOS2, CHRNA5, ERICH5, NPSR1, SPG21, CYYR1, NFE2L1, TIMP3, DLG1, GALNT17, ATOSA, OTULINL, PEX13, PI4K2A, FAM117A, ERBIN,
PEPD, GAA, SLC5A5, STAC, SMPDL3A, TAFA1, VAC14, ICAM1, RASSF2, ROGDI, LPIN2, SCNN1G, TAPBP, P2RX4, ADAM17, NCK1, HLA-DMB, SNX30, UAP1, CYP27A1, DOCK2, PRIMPOL, SREK1, RAB11FIP1, SYN2,
IRF4, ARFRP1, OXSR1, KIAA0040, CCDC50, ST7, HAS2, FLVCR1, TNFRSF11A, PSD3, SCAMP2, EPS15, JADE2, TTC39A, INSM1, RAVER2, TMTC2, PTTG1, ZNF318, BNIP5, RUFY3, PPP6R1, NUCB1, APOBEC3H, JARID2,
EIF4B, KLHL18, IRF2, GPHN, TBKBP1, SLC29A3, ZNF221, IFT25, MBP, PKDCC, PRSS35, SIRT1, AIRE, ALG2, STOML1, NET1, TFPI, DEFB136, SPOCK3, RERE, P4HA1, TSPAN18, NPC2, TRAF6, LLGL2,
LAMP1, SLC35D4, KLF9, DLEU7, LRP1B, MN1, B3GALT2, BPIFC, RSBN1L, CNNM2, ADPGK, MXD1, GPR162, RAB3GAP1, BATF3, STAT5A, ADAM12, PLEKHA5, BCAT2, DUSP10, MAP3K5, BNIP3, CYTH3, RHOBTB1, ARRB1,
MYO3B, FILIP1L, CCR6, ST8SIA1, PPP1R13B, SWAP70, PCDH7, SMAD2, TLR9, MORN1, ZC2HC1A, PDSS2, HLA-DOA, EPB41L4B, GREB1L, SLC25A51, LYN, WNK2, NKX3-1, RPS6KA2, ERO1B, IL23A, TNIP2, SPATA2, ANKRD37,
AMDHD1, MTARC2, PFKM, FNBP1, PLEK, MSC, ALAS1, SQSTM1, S100A4, OTULIN, BCL2L1, ATG13, STON2, GMCL1, PKD2L1, PPP1R16B, MYOT, EFCAB14, IL2RG, AXIN2, MFHAS1, AZIN2, SAR1B, TMPRSS2, CDK14,
DPH5, ARRDC4, MAFA, NFAM1, ITPRIPL2, RIN2, HSD17B14, TBCE, OSBPL10, CNST, USP25, PTPRQ, TINF2, HDAC9, RNF115, NAMPT, RNF43, STEAP4, C3orf80, BMF, STAT3, ANTXR2, SPOCK1, DCTN3, TJP2,
MCCC1, SLC6A4, FAABTP, CTSS, KITLG, CLMP, TBX15, MAN1B1, DLGAP1, TANGO2, PTPN14, GALNT7, IL12A, NCF1, RNF180, VGLL4, IL21R, SLC26A2, SYNJ2, CLASP1, CCR7, ZNF362, LDAF1, ARHGAP44, SYNGR2,
PDLIM1, CXCR5, MFSD1, GRIN2C, ADIPOR2, SLC8B1, GCA, PSAP, AIF1L, TCF20, SP100, CDS2, SNCG, GGA2, RNF11, CR2, N4BP2L1, RALGDS, ABHD16A, NXPE3, SH3PXD2A, MINDY4, KPNA3, DNM3, PACSIN2,
MGRN1, ZBTB18, SEMA3B, OMA1, PLBD2, PLD4, PGM1, SLCO5A1, ZWINT, CDC42SE2, RAPGEF1, VCPIP1, CABLES1, NFATC2, STAU2, PLEKHA4, RGL3, S100G, SGPL1, PALM2AKAP2, CHRNA3, PJA2, TSHZ1, LY9, ARHGAP29,
APLP2, SNX29, SNX8, DEXI, MAP7, SORL1, CACNA1B, RTKN2, SLC12A4, TCF7L2, FGD5, SPAST, GNB4, C4orf54, CD2BP2, CALCRL, ELL2, IL15, TBATA, AEBP2, CASP6, LRRC28, ADAM19, VPS16, DIO1,
WDR41, MSI2, ACSS2, IL9R, B3GALT5, FSCN1, PWWP2A, SCPEP1, SLC41A3, STAT5B, ME1, ARG2, PAK2, GLS2, LRCH3, C1orf162, GGA3, PIK3CB, RPTOR, CYLD, GYS1, LCP1, UGGT1, PARM1, PHC3,
IRAK2, PLA1A, MED26, GRIA1, GDF15, RNASEL, ZDHHC18, SPSB4, RGR, RASSF3, SMPD3, NFKB1, ITM2C, BIK, SIM1, ITGA6, EEIG2, ADCY1, RBM47, RASA3, PIM1, SPOP, BTBD8, CREBBP, GRIN2D,
CSNK2A2, POU3F3, CRTC3, KIF9, WDR5B, ERO1A, NHSL1, TTC23, CPEB4, SLAMF1, LONRF1, MYO6, WDR44, CDC42EP2, M1AP, ARFGEF2, CTSO, OSBPL1A, ACSL1, NFASC, HMGN3, NSG2, MIF4GD, DHDH, SLC25A13,
ZDHHC24, MAP3K8, GFOD1, NEK8, ACKR2, GGTA1, SYNPO2, SLC17A8, DUSP22, PKIA, CREBL2, SLC35E2B, TMEM131, TNKS2, SENP1, LRIF1, MIP, PRMT2IP, IL1R1, ZBTB33, SLC24A4, FOXN3, KLHL3, MTTP, WBP1L,
DENND4A, GJB2, FNBP1L, RAB9A, MARVELD2, RAB7A, ARHGEF10L, RIOK2, TTLL9, TULP2, SMARCA2, APBA1, HDC, FXR1, PPP1R15A, SYT1, PIP4K2A, LRRC9, FHAD1, PITPNC1, ST3GAL3, CIITA, TECPR2, GPR157, CMTM7,
GDAP1L1, TBCD, IL1R2, CNKSR3, MYZAP, TNFRSF9, ATP6V0E1, MPP2, SLC15A3, SH3BP4, CYTH1, FBXO7, DPYD, CXCL16, RANBP2, MYH4, EXOC2, IL4, EIF5A2, CTSH, SLAMF7, RETREG1, NQO1, DAPK1, STKLD1,
HK2, HLA-DQA1, ZNF516, GPC1, CYFIP2, RYBP, DAAM1, TNFRSF11B, NUP85, PSTPIP2, RGS17, ANKH, MRAS, ST6GALNAC3, TSPAN14, IRF2BP2, ARHGAP30, ITGA1, CACFD1, JMY, PIP5K1B, C14orf132, C1orf50, ATG4A, OLIG2,
KCNMB4, ARSG, DTX2, HLA-DMA, SMG7, CTNNAL1, TMEM161B, MAOA, NPNT, PDE4B, COLQ, IRF8, IL40, PRUNE2, CD82, HLA-DOB, PTPN13, SERHL2, CLCN3, IFT172, TAX1BP1, TNFAIP8, SLC25A37, TENT5C, KCNJ3,
RASAL2, TRIM56, KEAP1, SGPP1, SLC41A1, PPP1R3C, ESYT2, HTRA4, KLF6, MYCBP2, CISH, REPS2, FGF10, SLC22A7, FZD5, XKR9, KCNG3, CDC42EP3, BDKRB1, MTF1, NFKB2, PNPO, ARSB, ZCCHC18, FOXJ2,
FAM133B, GAS7, ING5, IER5, ETV6, TMEM131L, ATXN1, MCUB, DNMT3L, GLIPR1, PDCD1LG2, PEX10, FZD1, LRIG1, COQ8A, BTNL2, IL18R1, RAB29, SLC43A3, NABP1, SNAPC1, GAS6, CDC42EP4, DHCR24, NFKBIA,
ALDH4A1, NUAK1, ICOSLG, CBLN4, PLD1

Decreased expression (409):
PLCB1, ARMCX4, CYP11A1, TP73, NOPCHAP1, APOA5, CTSD, APOA4, MYH7B, ELOVL2, GLUL, SERPING1, FBLN2, CACNA1C, CA8, MLPH, GMNC, TLN2, CSN1S1, ARMCX2, KCP, ASB4, MYO5B, AVP, APOD,
HSD17B3, TGM7, ADAMDEC1, CYB561, COL5A3, MYLK4, SLC6A18, SEMA3F, CCDC187, EMP2, FCER2, SGPP2, LRRN4, MCIDAS, CTSG, TTBK2, NEK2, CCL22, GPX6, CILP, SLC11A1, COL5A1, REG4, TMSB15A, IGF1,
GRHL2, CXADR, E2F7, CUZD1, ERLN, FGF23, TIMP2, ARAP3, CMPK2, MYLK, ACACA, IL33, OTOA, GPR50, SST, MPO, CRIPTO, PPP1R12B, TMEM86A, PLPP1, MTUS1, EFCAB3, DKK1, SLPI, ITGA7,
SERPINB11, TMEM64, NMS, AQP3, SPNS2, TANC2, KRT9, TNN, KRT12, SCUBE3, ENPEP, ABCC2, C7orf57, COL1A1, KRT1, SLC6A17, JPH4, FGFR3, OTOG, ROBO3, TNXB, ABCA13, ARHGAP22, CEACAM20, C5orf46,
KLK5, SUSD2, VWCE, SYT7, KCNQ1, SLC18A2, SELENOP, KCNJ16, DCBLD2, IRAG1, KNG1, MYBPC3, PARP16, SPP1, HTR1B, CHIT1, IFIH1, GPR55, PADI6, IGF2, SLC7A5, ADGRG1, MRO, ALOX12B, PCDH10,
SERPINE2, KCNAB2, EFHD1, GJA1, MAT1A, PNMT, DNAH2, NID2, DGKG, FGA, COL18A1, FMO2, NALCN, KRT84, SORCS2, TNNI1, MUC15, SLC6A8, GREP1, APOB, LMTK1, GZMB, OBP2B, GCLC, MAPT,
ANGPT2, PYGM, KRT80, LYPD2, DEPTOR, SFTPD, PTGFRN, IGFBP2, LCN6, BAHCC1, CX3CL1, SYTL4, ECM1, PARP12, MECOM, VILL, SCUBE1, RPS6KA6, DSPP, DISP1, MEGF11, NPTXR, SDC1, CPS1, NID1,
BHLHE23, AGRN, ST8SIA6, SV2C, LYNX1, SLC4A9, DDR1, LIMK2, RARRES1, HHIP, CFAP65, MGAM, CD14, CA3, TDG, NRXN3, SLC43A2, RAB44, SLC6A13, PADI2, ENGASE, DNAH8, EPHX1, FN1, CCL20,
USH1C, HMGCS2, TNS1, BCL2L15, LRRC15, PTGR1, BGN, ITGA5, PTPRD, GLDC, HP, ADGRE1, DMBX1, MYO1A, PPFIA2, MFGE8, LRP1, HOMER2, CLU, TPM1, TLX1, DAAM2, GCG, CCNO, TNFRSF13C,
IGLON5, SLC51A, MACC1, CARD14, NHSL2, TUBB4A, CNTN2, OPCML, SEPTIN5, SIRPA, SORBS2, SMPX, KCNQ3, EPHA1, ZDBF2, SLC38A3, UNC5B, CRACDL, ST3GAL1, GRP, PARP14, PRKG1, ATP1A3, KLK13, SYT8,
MEP1A, TH, COL6A5, ALPI, COL22A1, CAMSAP3, S100A8, CELSR2, HCN4, LAMC3, VIP, TSPAN15, SPARC, CPLX1, NOTCH3, ALDH1A3, TRIM2, LGALS2, TFAP2B, EIF4G3, MYO18B, ARHGAP35, LBP, LYPD3, XIRP1,
CHST1, PRPH, SLC16A1, RNASE1, CLSTN1, TMPRSS6, RBPMS2, PERP, ANO2, TNRC18, NDRG4, GPRC5C, FBLN1, CROCC2, GM2A, KLF3, RHCG, DNM1, TRANK1, GKN2, TUBB6, RNASE4, SLC26A9, TSPAN8, REEP1,
PDE5A, SPTBN1, PSD2, ACTA2, USP53, GPAM, R3HDML, ANKS1B, MMP9, RD3, RDH12, WNT8B, CACNA2D2, MSLN, KRT16, ACE, TMC5, NRXN2, LGR6, NES, CEL, SGK1, ANK2, SPTSSA, FGFBP1,
PIWIL2, PAX7, HMOX1, LTBP3, GFRA3, BPIFB2, SLC39A8, KRT10, PRG4, PRSS51, NEFH, TACSTD2, TRIM25, MYOF, MYPN, CALCR, CYP2F1, TRIM55, CD7, CACNA1H, TPPP3, GPC3, H6PD, THSD7B, CA13,
LY6D, RIMBP2, DIPK1A, CKB, PDYN, KLK14, LGALS3BP, COL11A2, AMOTL2, SLC40A1, GABRP, MELTF, CLSTN3, KCNK5, RHPN1, CLCA1, SLC12A3, ACSBG1, HSD3B1, FGL2, DAPL1, CFAP44, ECE1, ALDH3A1, POMC,
CCDC148, LAMB3, ROBO4, JUP, TLCD4, P2RX1, PMAIP1, SLC45A3, ACY3, NTS, LRRC31, PGC, SYNE2, CBX6, GPX3, MUC13, COL27A1, ALPL, DLK1, MALL, MYL4, HEYL, OAS3, ITGAM, DNAH6,
HPCA, BCAN, APOA1, GATM, ASPG, MRTFA, CDHR3, ACOXL, ACSF2
